Organism: Homo sapiens
Source: Enrichr library LINCS L1000 Chem Pert
Set type: genes differentially expressed after treatment with a drug or compound
Resource: https://clue.io/

Up-regulated or higher (223):
AASS, ABCA5, ABCA6, ABHD17B, ACSBG1, ACSF2, ACTG1, ADAP1, ADAP2, ADCYAP1, ADH5, ADRA2A, ADRA2B, ADRB3, AGA, AHNAK, AHSA1, AKIRIN2-AS1, AKR1A1, AKR1B1, AKT3, ALOX5AP, AMDHD2, AMZ2, ANGPTL2,
ANKRA2, AOX1, AP1M2, APBA1, APOE, AQP1, ARHGAP28, ARHGEF15, ARHGEF2, ARHGEF3, ARID4A, ARID4B, ARID5B, ARIH2, ARPC2, ASAP2, ASB4, ASIC2, ASMT, ASMTL, ASXL2, ATF4, ATG9A, ATP11A, ATP2B1,
ATP2B3, ATP2C1, ATP6V0A1, ATP6V1E1, ATXN2L, ATXN3, AZGP1P1, BAHCC1, BAIAP2, BAP1, BATF, BGN, BLTP1, BOP1, BRF2, C1orf159, C1orf35, C1QA, C1QB, CA12, CA14, CA5BP1, CACNB2, CACNG4, CACNG5,
CALM1, CALU, CAP1, CAPN6, CAPZA2, CARMIL1, CAT, CCDC106, CCDC25, CCHCR1, CCL18, CCL19, CCL5, CCR9, CDC40, CDC45, CDHR1, CDK12, CDK8, CDKN3, CEBPD, CENPS, CEP72, CEP85, CEP97,
CFH, CHMP1B, CHST3, CLN8, CNPY2, CNPY4, COL1A1, COPS3, COX7C, CPA2, CREB3L1, CRISP1, CTBP1, CTBS, CTRB2, CYP3A43, DCAF6, DDIT4, DDX28, DDX31, DECR2, DIPK2B, DKK3, DLEC1, DNAI2,
DNASE1L1, DPM2, DSG2, DYRK1B, EDEM3, EHMT1, EIF2B3, EMSY, EP400, EPPK1, EPS8L1, ERLIN1, ESD, ESR1, EZH1, F11R, FAM149B1, FASN, FBLN2, FGF5, FN1, FOXN3, FRMPD1, FTSJ1, FZD3,
GATA1, GBX2, GINS4, GMCL1, GPATCH1, GPR22, HAUS5, HCN2, HEBP1, HEMK1, HLF, HLTF, HNF4G, HNRNPAB, HNRNPH2, HOXA1, HSD17B11, HSPG2, HTR5A, IGKC, IKZF1, IL21R, IL6ST, INTS3, ITIH3,
ITPR1, KDM5A, KIF5C, LAMB1, LAP3, MIR9-1HG, MLX, MPIG6B, MVB12B, NAXD, NFKBIA, NOTCH1, NOX4, NRSN2, NRTN, NUDT21, OAT, OGT, OR2B2, PGRMC1, PPIL2, PRNP, PSMD9, RAC2, RAD51C,
RBM48, RBMX, RNH1, RNMT, SH3BP5, SLC14A2, SNHG20, SORBS3, SPDL1, STUM, TBXA2R, TCERG1, TLX2, TMCC1, TMEM106C, TP53, UBE2J1, UTP14A, VAV3, WASHC3, WSB1, XYLB, ZNF451

Down-regulated or lower (69):
- ACRV1 (acrosomal vesicle protein 1)
- ADI1 (acireductone dioxygenase 1)
- AGER (advanced glycosylation end-product specific receptor)
- AGGF1 (angiogenic factor with G-patch and FHA domains 1)
- AKTIP (AKT interacting protein)
- ALDH18A1 (aldehyde dehydrogenase 18 family member A1)
- ARF1 (ARF GTPase 1)
- ARNT (aryl hydrocarbon receptor nuclear translocator)
- ATP6V0A2 (ATPase H+ transporting V0 subunit a2)
- ATP8B2 (ATPase phospholipid transporting 8B2)
- ATXN7L1 (ataxin 7 like 1)
- BCAT1 (branched chain amino acid transaminase 1)
- C19orf53 (chromosome 19 open reading frame 53)
- CACNG2 (calcium voltage-gated channel auxiliary subunit gamma 2)
- CALM1 (calmodulin 1)
- CCNL2 (cyclin L2)
- CD7 (CD7 molecule)
- CDC42 (cell division cycle 42)
- CDHR5 (cadherin related family member 5)
- CFLAR (CASP8 and FADD like apoptosis regulator)
- CHKA (choline kinase alpha)
- CLUL1 (clusterin like 1)
- COASY (Coenzyme A synthase)
- COPB2 (coat protein complex I subunit beta 2)
- COPS8 (COP9 signalosome subunit 8)
- CPE (carboxypeptidase E)
- CPOX (coproporphyrinogen oxidase)
- CRK (CRK proto-oncogene, adaptor protein)
- DCAF16 (DDB1 and CUL4 associated factor 16)
- EFCAB14 (EF-hand calcium binding domain 14)
- ERBB3 (erb-b2 receptor tyrosine kinase 3)
- ETV6 (ETS variant transcription factor 6)
- EVA1B (eva-1 homolog B)
- FGFR2 (fibroblast growth factor receptor 2)
- GALR3 (galanin receptor 3)
- GBX1 (gastrulation brain homeobox 1)
- GP2 (glycoprotein 2)
- H2BC8 (H2B clustered histone 8)
- HAUS6 (HAUS augmin like complex subunit 6)
- HAVCR1 (hepatitis A virus cellular receptor 1)
- HFE (homeostatic iron regulator)
- HNRNPL (heterogeneous nuclear ribonucleoprotein L)
- HRH3 (histamine receptor H3)
- HSPA1A (heat shock protein family A (Hsp70) member 1A)
- HSPH1 (heat shock protein family H (Hsp110) member 1)
- IGHM (immunoglobulin heavy constant mu)
- ILRUN (inflammation and lipid regulator with UBA-like and NBR1-like domains)
- JMJD7 (jumonji domain containing 7)
- KDSR (3-ketodihydrosphingosine reductase)
- MAPKAPK2 (MAPK activated protein kinase 2)
- MTF2 (metal response element binding transcription factor 2)
- NR2C2 (nuclear receptor subfamily 2 group C member 2)
- NR2E1 (nuclear receptor subfamily 2 group E member 1)
- NR4A2 (nuclear receptor subfamily 4 group A member 2)
- NRAS (NRAS proto-oncogene, GTPase)
- NRIP3 (nuclear receptor interacting protein 3)
- OXA1L (OXA1L mitochondrial inner membrane insertase)
- POP4 (POP4 ribonuclease P/MRP subunit)
- PRDM4 (PR/SET domain 4)
- PRKACA (protein kinase cAMP-activated catalytic subunit alpha)
- PTMA (prothymosin alpha)
- RPL39L (ribosomal protein L39 like)
- STK25 (serine/threonine kinase 25)
- SYPL1 (synaptophysin like 1)
- TSPAN6 (tetraspanin 6)
- UBE2L6 (ubiquitin conjugating enzyme E2 L6)
- XBP1 (X-box binding protein 1)
- ZMYM2 (zinc finger MYM-type containing 2)
- ZMYND11 (zinc finger MYND-type containing 11)

Gene list: CPC006 SW948 6H-phorbol-12-myristate-13-acetate (pma)-10.0
